# DD-12-RF07_1uM

Organism: Homo sapiens
Source: Harmonizome dataset NIBR DRUG-seq U2OS MoA Box Gene Expression Profiles
Set type: drug perturbation
Association: gene-drug perturbation associations by differential expression of gene following drug perturbation
Measurement: gene expression by RNA-seq

Dose=1uM, Ivacaftor, CFTR Channel Activators targeting CFTR (Novartis, 16220172)

Increased expression (7):
GAPDH, RPL31, PPDPF, RHOG, LGALS3BP, TRAP1, PGP

Decreased expression (5):
- RPS12 (ribosomal protein S12)
- PRIM2 (DNA primase subunit 2)
- STARD7 (StAR related lipid transfer domain containing 7)
- RPIA (ribose 5-phosphate isomerase A)
- RMND5A (required for meiotic nuclear division 5 homolog A)

Link: https://pubchem.ncbi.nlm.nih.gov/compound/16220172
